EIF2AK2 knockdown 96h A375
Homo sapiens, Enrichr library L1000 Kinase and GPCR Perturbations

Set type: genes differentially expressed after knockdown, knockout, mutation or overexpression of the named gene
Resource: https://clue.io/

Up-regulated or higher (300):
ABCA2, ACHE, ADAM22, ADAMTS6, ADCY1, ADCY9, ADCYAP1R1, ADGRB3, AKIRIN2-AS1, ALX3, APC2, ARFGAP1, ARHGAP1, ARHGAP24, ARHGAP35, ARHGEF12, ARHGEF5, ARVCF, ASIC1, ASIC4, ASTN1, ATF7IP2, ATP1B4, ATP6V0A2, AVPR1B,
B4GALT7, BARX1, BBC3, BCL2, BSDC1, BTRC, C1QTNF1, CACFD1, CACNA1C, CACNA1S, CACNB1, CACNG5, CAV3, CCDC28B, CCL27, CCR8, CELF3, CFAP410, CNR2, COPA, COX10, CREB3L1, CSF2, CSH1, CSH2,
CSHL1, CTAGE1, CUL7, CYLC1, DCAF13, DCAF8, DDX19A, DHODH, DIAPH2-AS1, DIPK2B, DKFZP434C153, DNM2, DOHH, DOP1A, DTNA, DUSP26, EPHA5, EPS15L1, ERC1, ERCC4, ESS2, ETV3, FARSA, FETUB, FICD,
FKBP6, FLJ13224, FLJ20712, FLT1, FLT4, FSHB, FZR1, GAB1, GAL, GAS8-AS1, GATA3, GCN1, GFM1, GH1, GH2, GHRHR, GIGYF2, GNRHR, GOSR2, GPATCH4, GPR12, GRIK5, GRIN2B, GRIP2, GRM6,
GUCA1A, GYPE, H2AC16, H3C12, H4C1, H4C6, HABP4, HCG4, HCG4B, HMHB1, HOXD9, HR, HRH2, HRH4, HSPB3, HTR1A, HTR1E, IFNA10, IFNA4, INO80B, IRS4, IVD, JUN, KAT6A, KCNA1,
KCNA4, KIAA0509, KIAA1654, KRT35, KRT85, KRTAP1-1, KRTAP2-4, LAD1, LARGE1, LARP7, LATS1, LDB3, LHB, LIN7B, LINC00652, LMF1, LMX1B, LOC100287590, LOC284244, LOXL1, LRRN2, MAGEA8, MAGEL2, MAP2K2, MAPRE3,
MARK4, MASP1, MC5R, METTL8, MIER2, MIF, MKRN3, MMP27, MRM1, MT4, MTMR8, MUC3A, MVD, MYBBP1A, MYO15A, MYOG, MYOZ2, MYT1, N4BP2L1, NALF2, NIPAL2, NKX3-1, NUFIP1, OR10H2, OR11A1,
OR12D3, OR1D2, OR2B2, OR2J2, OR2S2, OR3A3, OR7A17, OR7A5, OR7C2, OR7E24, P3H3, PAPPA2, PARD6A, PCDHGB5, PCDHGB6, PDGFB, PDX1, PDZD7, PEX16, PI4K2A, PIK3C3, PKDREJ, PLAC1, PLPPR2, POLL,
PPAN, PPARA, PPP2R5B, PPP5C, PRPS1L1, PRR14L, PSG1, PSG2, PSG3, PSG4, PSG6, PSG7, PSG9, PTPN1, RAB3GAP1, RAD23A, RANBP3, RAP1GAP, RASGRP2, RGS6, RNF122, RNF41, RNLS, ROBO4, RPE,
RPL18, RPL9, RPS19, RPS6KA6, RRH, SAMD14, SCUBE3, SGCA, SGCD, SH3PXD2A, SIRT2, SIX6, SLC25A30, SLC25A4, SLCO1A2, SLIT1, SMG6, SNTG2, SNX13, SNX16, SPACA1, SREBF2, SRPK3, SSTR3, TAAR2,
TAAR3P, TAAR5, TAL1, TAS2R13, TAS2R14, TBC1D30, TBKBP1, TBX19, TBX4, TCF20, TECTA, TFIP11, TMEM186, TMEM59L, TMEM8B, TMLHE, TMPRSS5, TNFSF18, TP63, TPPP, TRIP11, TRPV5, TSHB, TTC13, TTTY2,
TUBA8, TUT1, TXNRD2, UBAP2L, URGCP, USP15, USP49, VIM, VN1R1, WDR70, WDTC1, WNT7A, WSCD2, XDH, YIPF2, ZBTB7A, ZFAND3, ZFHX2, ZFPL1, ZFYVE9, ZNF132, ZNF154, ZNF224, ZNF768, ZZEF1

Down-regulated or lower (300):
ABCB11, ADAMTS8, ADGB, ADRA1B, ADRA1D, AFDN, AKIP1, ALX4, AMBP, AMELY, ANGPT4, AP5S1, ASGR1, ATF2, AVPR1A, AZGP1P1, BABAM2, BMP3, BRD8, BTC, BTF3P11, BUB1, C16orf95, C5AR2, CACNA1I,
CASP4, CCAR2, CCDC40, CCDC70, CCHCR1, CCL23, CD4, CDC14A, CDC25C, CDK2, CDKL5, CDX4, CENPS, CEP152, CFAP46, CFP, CGGBP1, CHD1L, CHRD, CHRNA6, CLEC1B, CLIP4, COA1, CPM, CPS1-IT1,
CPSF6, CRYBA1, CRYBG2, CSTF1, CYP2U1, DAB1, DAG1, DDX28, DNAI1, DNAI2, DOCK5, DOK2, DOK3, DSN1, EDRF1, EEF1A1, EFCAB11, EFCAB6, EIF4E2, ELAC1, EMILIN2, EVI5, EXOG, FANCA, FBXO24,
FCGR1A, FGF8, FLT3LG, FOXD2, FOXH1, FOXL1, FRMD4B, FRMPD1, GINS4, GIPR, GLRA1, GLUD2, GNAT1, GNPDA1, GOLGA2P5, GP6, GP9, GRID2, GTF2A1, H3-4, HAUS5, HCN4, HCRTR1, HDAC6, HEXA-AS1,
HFE, HLA-DRB6, HOXA6, HOXB8, HOXD12, HTR1D, HTR5A, HYDIN, ICAM4, IFNA6, IFNB1, IFT25, IKBKB, IL5RA, ING1, INSL6, ITGB3, JPT2, KCNAB3, KCNE1, KCNH6, KCNV2, KIR3DX1, KNL1, KRT76,
KRT8P12, L2HGDH, LHX5, LILRB5, LIMD2, LINC01558, LINS1, LLPH, LOC100507164, LOC57399, LOC647070, LOC730227, LOC79999, LPAL2, LRAT, LRRC23, LRRC75B, LYRM1, MAGEC2, MAGEC3, MAP4K2, MAPK4, MAPKAPK5-AS1, MATR3, MELTF,
MINAR1, MMP20, MOB1A, MPIG6B, MPL, MRPL41, MRPS18C, MTF2, MTNR1B, MUSK, MYO7B, NABP1, NACA2, NADK, NCKIPSD, NDUFA2, NEUROD4, NFX1, NR2C2, NRAS, NSL1, NUDT21, OMP, OR10C1, OSGIN2,
OTUD7B, PADI4, PARP2, PATZ1, PAX3, PBOV1, PCDHA2, PCDHA5, PCDHB1, PCDHGA1, PCM1, PCYT1B, PDCL, PDIA2, PDS5B, PHACTR4, PHAF1, PIGO, PIK3R5, PITX3, PLEKHH3, POLR2D, PPCDC, PPIAL4A, PPP2R1B,
PPP4R2, PREX2, PSMC3IP, PSME2, PSORS1C1, PTPRJ, QPCTL, RAD51B, RAD54B, RBBP9, RFWD3, RGR, RNF8, RORB, ROS1, RPA1, RPL30, RPL32, RPL37, RPL39, RPLP0, RPS10, RPS13, RPS14, RPS18,
RPS27, RPS4Y1, RXFP3, S100A6, SAP30L, SCCPDH, SH3TC2, SHMT1, SIGLEC7, SIRT1, SKP1, SLC11A1, SLC13A2, SLC14A2, SLC25A42, SLC5A4, SLC6A6, SLC7A10, SMAD9, SMIM14, SNED1, SOCS3, SOX14, SPATA1, SSTR4,
ST3GAL2, ST8SIA2, STAG2, STMN3, SYNGR4, TAS2R4, TAT, TCP10L, TEF, TESPA1, THAP9, THOC5, TIAM1, TK2, TMCO6, TMED10, TMEM209, TMSB10, TNKS, TNNI3K, TNP2, TOP3A, TRAV8-3, TRBV10-2, TRIM33,
TRPC7, TUB, TUBB6, UBASH3A, UBE2D2, UCP1, UTF1, VAPB, VPS53, WNT1, WNT16, XYLB, YY2, ZBTB25, ZBTB48, ZCCHC4, ZNF3, ZNF410, ZNF471, ZNF710, ZNF771, ZNHIT3, ZPR1P1, ZSCAN12, ZSCAN2
